Organism: Homo sapiens
Source: BioGRID ORCS
Library: Avana (CRISPRn, knockout, Cas9)
Format: Pool, negative selection
Genes scored: 17670
Analysis: CERES
Hit criterion: Score.2 (FDR) < 0.05
Study: Meyers RM (2017), PMID 29083409

Hits (2199):
YARS1, PSMA3, EIF2S1, CCT3, VCP, SARS1, POLR2L, PSMB3, AIRIM, SMU1, RAN, CHAF1B, PSMD14, UTP15, PSMA1, VPS25, PHF5A, EEF2, PSMD7, SNRPD1, SNRPF, PPWD1, POLR3A, RPS11, PSMB5,
POLR2J, PSMA6, PSMA2, UTP4, SF3A2, NUDT21, PAFAH1B1, DTYMK, WEE1, ATP6V1B2, BUB3, CDK7, ATP6V0C, RPL37, POLR2E, RPL23, RNGTT, RUVBL1, CDC123, HNRNPK, LRR1, ATP6V1F, RRM2, DYNLRB1, DONSON,
POLR2B, MAK16, WDR82, CWC22, PWP2, SF1, COPA, GINS2, POLR1C, LUC7L3, SNRNP200, PSMB6, SF3A1, NEDD1, TRNT1, RPS13, RPL7, EIF3A, RFC3, TIMM10, YRDC, PFDN2, SAE1, RABGGTB, GPN1,
MYC, ANAPC11, SOD1, CCT4, CIAO1, ELP6, CHEK1, INTS11, SF3B4, KPNB1, RPL12, KIF18A, RPS20, KIF11, PSMA5, RPL18, SCAP, CLTC, GTPBP4, ANKLE2, DDB1, RPP21, DBR1, WDR18, GGPS1,
BIRC5, DPAGT1, PSMB4, CDCA8, ETF1, CPSF4, DDX55, KARS1, COPB2, RRM1, THAP1, TARS1, LTO1, ALG11, MASTL, TUBB, NIP7, NELFB, SBDS, RFC2, RUVBL2, ESPL1, DDX56, METTL16, COPB1,
SNRPB, ECT2, CDC16, CDC45, PELP1, MCM5, POLR2I, CSNK2B, SCD, NEDD8, UBTF, POLR3B, PRPF38A, PRC1, TRMT112, RPL11, ELOB, RPA1, GUK1, DTL, PDCD2, RCC1, RPL4, PUF60, RSL24D1,
PDRG1, LSM2, WDR43, FBL, LARS2, PRPF19, RPL19, MCM7, CHMP6, TBC1D3C, CDC5L, WDR1, BRF2, YJU2, POLE, CDT1, NOP58, SRSF2, RPL10A, CDK1, RPL8, UBE2N, NOP2, RACK1, U2AF1,
EIF2B3, NCBP2, YARS2, DHDDS, RPS29, SNRPD2, XPO1, LSM8, SEC13, PSMD4, PSMD13, QARS1, MIS18A, MED8, PSMD3, INTS9, TXNL4A, MRPL21, FARSB, NCAPG, TCP1, CLNS1A, NMD3, POLD3, TIMELESS,
NARS1, URB1, LONP1, ELP3, WDR7, POLR2A, TOP2A, MARS2, BUD23, INTS3, LYRM4, ATP6V1A, CENPN, RPLP2, SF3B1, ARL2, TTC27, PAK1IP1, SRSF7, SEC61A1, GINS1, COPG1, MMS22L, RPS16, TONSL,
PCBP2, NOP16, NUP43, RPS6, POP5, PRMT1, FAU, TRRAP, DHX37, RPL32, CPSF1, BUB1B, ORC6, TAMM41, SMC2, RPL27, ATP6V1G1, TRAPPC3, MMS19, POLR3H, RPL24, EIF4A1, CHD4, RTCB, AARS1,
NDUFS5, EIF3I, MTBP, POLR3K, PRPF8, SRSF3, UBL5, MTREX, LSM6, PRPF31, ELP5, MED30, ANAPC4, SLC39A7, CARS1, NOC3L, HSPA9, ALDOA, EXOSC8, PRMT5, CHMP5, DNAJC17, CDC42, PSMB2, SF3B3,
RPL5, PCNA, SPOUT1, PSMG4, RPS9, COPS5, WDR12, PSMA4, ISCU, POLE2, EIF1AD, DUT, AFG2B, ATP1A1, TSR1, PFDN6, SNRPE, FEN1, POLR1A, CDC23, EIF4A3, POLR2D, WDR55, HDAC3, SNAPC5,
POLG, TUBGCP2, GPN2, RRP12, XAB2, SNAPC1, DDX49, PKMYT1, LSM7, PPP2R1A, PPA1, ECD, RPA2, MAD2L2, DNM2, COPS6, SPC24, RAD9A, GTF2A2, TFRC, CIAO3, SUPT6H, MTPAP, POLR2G, NSF,
SF3B5, SNRPA1, GAPDH, IMP4, SRSF11, NAA50, SLU7, TINF2, SSU72, SNU13, MCM2, ATP6V0B, WDR77, HAUS1, WBP11, IPO11, SDE2, CFAP298, PPP6C, PRELID1, TUBG1, YKT6, RSL1D1, RABGGTA, TTC4,
BUD31, WDR73, NUP133, RBM8A, CPSF3, CRCP, MTOR, GEMIN5, RPL9, MVK, TNPO3, PCBP1, ACSL3, MRPL57, CDC20, NOL10, EFTUD2, CYB5B, ALG1, GARS1, IARS1, RPF2, HAUS5, KRR1, PPP4C,
ACTR2, SRP54, ATP5ME, EIF3E, NACA, ATP2A2, UBIAD1, DYNC1H1, CNIH4, CLP1, METTL1, NIFK, RBM14, ARIH1, PPP1R12A, SMC3, CDC27, CENPK, ABCE1, GSPT1, DDX41, PMPCB, NUF2, CTCF, RPTOR,
PSMD6, HARS2, USP5, SEH1L, AK6, HEATR1, COPS3, RPL17, NFS1, PPP2CA, RPP40, RPLP0, VARS1, CNOT1, DDX42, SYS1, KATNB1, DDX54, PPP1R8, TXN, TXNRD1, EARS2, PABPC1, ILF3, XRN1,
EIF3B, CDAN1, TRIAP1, SACM1L, PSMA7, EIF2B2, SF3A3, ACTL6A, NOP10, SNW1, NPLOC4, AURKB, RPL3, EMC3, RPS8, TIMM13, PDCD11, CDK9, HARS1, ERH, RPL31, NCBP1, USP36, RRS1, RPS17,
CAPZB, DAD1, DHX33, PHB2, CDIPT, HRAS, DHX15, EXOSC4, NUS1, EIF3G, OSGEP, TBCB, ZPR1, ELP1, MED11, U2AF2, CYCS, MCM6, PHB1, PLK4, WDR74, MRPS6, RPL18A, IMP3, POLD1,
PSMC5, TPI1, PKM, ANAPC2, RPS14, PFN1, MRPS21, SNRNP25, ITGAV, MRPL43, MRTO4, AP2M1, SFPQ, RPS28, WDR5, GINS4, CREBBP, TRAPPC11, WDR75, EIF5, NOL9, PAM16, POLRMT, TUT1, TRAPPC1,
PSMD2, PRPF40A, TBC1D3H, XRN2, POLR3F, RNPC3, TFB2M, UPF2, LETM1, UBE2I, SBNO1, NDUFA8, ALG2, SS18L2, CYC1, BANF1, UBR4, TBCA, TBL3, DNAJC9, GEMIN6, IARS2, CIAO2B, DYNC1I2, ADSL,
FNTB, SNF8, RBM25, RRP1, VPS28, PSMC2, RBM22, SNAPC3, XRCC6, INCENP, RPL14, MRPL15, SUPV3L1, TARS2, NUP93, URI1, COPZ1, IPO9, PYROXD1, UFM1, CNOT3, GNL2, BYSL, YJU2B, TAF6,
BMS1, CDC7, ZMAT2, ATL2, RAD21, PSMG1, ATP5F1D, HNRNPL, HSPA5, ELP2, POLR2H, SLC7A6OS, CTDP1, MED22, EMC1, TOP3A, CCT6A, WDHD1, OIP5, MRPL39, DCTN5, TMA16, SNRNP35, DNAJA3, MRPL33,
PMPCA, GTF2B, RPS15A, CSE1L, EPRS1, NOL12, CCNA2, DMAP1, RFC5, UBA2, NAPA, KTI12, PSMC3, RPL27A, URM1, NDC80, BRD4, SART3, SNRPC, MRPL12, DHX8, WNK1, NUP85, DOHH, CCND1,
CHMP4B, PTPN23, CHCHD4, RPA3, PRIM1, GMPS, NDOR1, ARF4, THOC7, INTS1, CHMP2A, METTL14, WARS1, NHLRC2, CMTR1, EMC7, GRWD1, RBBP5, ARCN1, DPH3, MCM4, MRPS23, MARS1, KIF23, CCT2,
FARSA, MRPL18, LARS1, GFM1, PCID2, DDX10, WDR70, VMA22, SSRP1, TRAPPC5, CHMP3, COPE, GPS1, BCL2L1, NDUFS1, PIK3C3, NAA15, ELL, BRIX1, HNRNPM, HINFP, SGO1, ZNF830, POLR2K, ALG14,
NOP56, RPS25, SAP18, MSTO1, RAD51, WDR83, RPAP1, HMGCS1, SON, EIF3CL, RPL38, SYF2, PSMC6, DARS1, PTK2, RAD17, RPS19, EXOSC10, POLR1B, RNASEH2C, LSM3, TBCD, CDCA5, RBBP4, CIAPIN1,
GPN3, VHL, SNAPC2, QRSL1, POLR2C, TAF1C, TRAIP, CCT8, SNRNP40, PRPF6, ARHGEF7, PRELID3B, PTPMT1, FOXD4, NOL6, POLR1E, GTF3C6, BORA, AARS2, VARS2, PLK1, PRPF38B, PITRM1, SRSF1, ZBTB35,
MAGOH, MRPL4, UTP20, RANGAP1, COPS4, RPL35, RPS12, TANGO6, ACTR8, XPO5, AP2S1, CPSF2, EXOSC5, RACGAP1, CFLAR, AFG2A, DDX47, SMG6, POP7, CTU2, SF3B2, RPS15, E4F1, HSPD1, MRPL16,
RPP30, ZBTB11, UQCRC2, HNRNPC, LTV1, IPO13, ACTB, PPIE, ARMC7, PPP1R2, SEM1, RIOK2, PSMD1, PSMC1, ISY1, NRBP1, CKAP5, EXOSC6, GTF3A, AQR, SRF, SASS6, HAUS4, PES1, MDN1,
PSMD11, PREB, NAT10, MVD, WDR3, EBNA1BP2, PARS2, FDXR, FCF1, NUBP2, XRCC3, GINS3, MBTPS1, RPAIN, GNB1L, RPL28, DDX18, NOB1, RARS2, ZNF559, MED18, SREBF1, NOP9, MRPL41, AHCTF1,
NGDN, PPP1R7, MAD2L1, TARDBP, NUP205, ATP5F1B, RBM28, HEMK2, ORC5, EXOSC2, VPS13D, TOMM22, SRFBP1, DDOST, NSMCE1, MED4, NUTF2, ILF2, EIF2B1, RPS24, DCTN6, ZC3H18, PGS1, PPP1R11, SPCS3,
FARS2, RPL37A, SF3B6, SEC61G, GRPEL1, CENATAC, SRP14, TERF2, PRORP, PLRG1, SRP72, MRPL10, BRAT1, HYOU1, DHPS, EIF5A, UBE2M, CENPW, ZNHIT2, BANP, MCM3AP, SRBD1, MRPS12, KRABD5, TIMM44,
VMA12, TWNK, SMN2, SARS2, RNMT, PMVK, AFG3L2, MRPS14, GMPPB, PGD, TOMM40, NDC1, DDX24, RPLP1, RPN1, SNRPG, IK, MCM3, DIS3, ENO1, MEPCE, PWP1, TSPYL5, RPS27A, VMP1,
KRI1, TSEN54, NDUFB10, NUP160, RPE, ZNF207, PSMG2, PPAN, CHERP, RPL13, C19orf25, DDX23, NAE1, GTF2H4, MRPS24, PDAP1, PMF1, TELO2, UBE2C, RPL7A, SUPT16H, EEF1A1, SEPSECS, RMP64, TFAM,
CDC6, DDX20, UPF1, FTSJ3, VPS41, TAF5, NAA20, POTEG, SRRM1, GAK, ZNF492, UBAP1, NVL, MRPL14, ORC1, PSMC4, MRPL17, TRAPPC4, ZNHIT3, SAP30BP, YEATS4, RAD51D, PSMG3, HJURP, SNIP1,
LCMT1, H3C15, LRPPRC, CDK11A, TRAPPC8, THG1L, ST20-MTHFS, TOMM20, SYMPK, MIS18BP1, RPS23, TLN1, ROMO1, RPP25L, ANKRD20A2P, SMC6, PAXBP1, CHAF1A, PAICS, SHQ1, ZCRB1, ABCF1, PPP1R10, MOCS3, NHP2,
EIF6, CACTIN, SPC25, TOE1, LSM5, RPS3, EEF1G, NDUFB6, ZNF217, SMG1, INTS7, RPS18, NAMPT, SNAPC4, TBCC, CEBPZ, MPHOSPH10, NUBP1, MRPS34, RPL15, RARS1, DNAAF10, NDUFA11, UROD, SNRNP27,
UBA3, ATR, KIN, PNPT1, RPL34, RPL36, RBMXL1, ACTR6, PELO, RPP14, MFAP1, NUDC, INTS14, UQCRH, MRPS11, ATP6V1C1, COA7, ITGB5, RAD51C, RNASEH2A, RCL1, DCPS, HNRNPU, VRK1, DHFR,
TUBGCP5, NOC4L, BCS1L, MFN2, TICRR, POLD2, WDR4, PTCD3, NLE1, PRPF4, TPT1, ATP5MF, SNRNP70, MRPL53, NSA2, VIRMA, TSG101, SUPT5H, HAUS6, BOP1, CRNKL1, DHX16, LSG1, NUP62, CINP,
SENP6, PPIL4, UFD1, MED6, DDX11, ANAPC13, ZBTB17, NDUFB3, INTS4, GTF2H2C, VPS37A, HGS, RPP38, KCMF1, ACTR1A, RMI1, MRPL38, RPS3A, RBM19, LSM4, GNL3, AQP7, NDUFA2, NSUN4, CMPK1,
FAF2, RFT1, NRDE2, SNRPD3, MRPS27, KDM8, RAE1, IMPDH2, NCAPG2, SDHB, RBM48, RRN3, METAP2, IPO7, AHCY, RPS5, MAT2A, NDUFB7, CCAR1, STRAP, HSPE1-MOB4, ANAPC1, NFYC, KANSL3, MRPL28,
VEZT, SRSF10, CCT5, MRPS35, STX5, TRPM7, COX7C, HSCB, MRPS25, SMC4, ACTR10, POP1, POLA2, NAPG, NRF1, HYPK, MED26, RPL26, GOLGA6A, ZMAT5, UTP18, PTBP1, GFM2, NDUFB9, UFL1,
GFER, MAU2, POLR1H, SRP68, MRPS10, SSBP1, GJA3, EIF4E, SLC25A3, MED20, RPL17-C18orf32, EFL1, PSMB7, RIOK1, HSPA14, MRPS5, TAF7, FMC1-LUC7L2, SLC25A26, OR5K2, PABPN1, H2BC11, NELFA, VPS33A, EIF2B5,
TCOF1, TUBGCP4, NR2C2AP, UBA5, SDHC, USPL1, RPF1, RAC1, PPP1CB, CRLS1, ARPC4, GGTLC2, DDX51, TXNL4B, SGF29, VPS18, ELAC2, PPIL1, ANAPC5, RNPS1, SLC7A5, CDC73, NDUFB8, MRPL23, TOPBP1,
NCAPD3, EWSR1, MIPEP, CTR9, OGDH, EXOC4, RNF8, RIC8A, CCNH, TTI1, COG3, RTTN, CHTF8, DICER1, GALP, POLR1F, PHF12, SPRTN, MRPL45, POLR3C, RPL23A, DPH1, GTF3C5, ADAT2, NOP53,
CSTF3, FXN, PIH1D1, PGAM1, SPCS2, TRMT5, NDUFS2, RBBP8, TFB1M, TGS1, JAZF1, ZNF317, RCC1L, FAM25G, UTP23, THOC1, UBA52, CDC37, POLR3D, MRPL54, SPRING1, POLR2F, PCYT1A, COPS8, SRP19,
EIF3D, COQ4, CSTF1, XRCC2, NAA25, FBXO5, ALYREF, SNUPN, TERF1, LAMTOR3, HSPE1, DOLK, METAP1, EIF4G1, NFYB, ATP6V1D, ZC3H8, SEPHS2, CLSPN, TUBGCP3, GET1, ATP5F1C, UBE2D3, RPAP2, CFAP20,
LIMS1, SCFD1, MED17, MRPL37, EEFSEC, CCNL1, ATP5PB, MRPL13, STX18, TTI2, WTAP, RPL7L1, KAT5, AGAP6, ARGLU1, BNIP1, UQCRFS1, RTF2, PTPA, GBF1, SMARCB1, TADA1, MRPL22, NDE1, PPARGC1B,
NCAPH2, PRPF3, UBE2G2, CHORDC1, CRKL, RTRAF, SPDL1, DLD, ATG9A, RHOA, SEC63, ADAT3, SFSWAP, KAT8, DNLZ, MRPL49, ANAPC10, SKA3, MYBBP1A, VPS51, NDUFC2, HMGCR, PLA2G10, DR1, EP400,
CDC40, LSM11, MRE11, NDUFS7, CNN2, TRMT61A, CENPH, ATP5F1A, RINT1, DAP3, MNAT1, PPAT, METTL3, DCTN2, FCHO2, NOP14, GTF2H2, EXOSC1, RBM18, ATP5F1E, TAF2, CTPS1, USP8, ETFB, NXF1,
IDH3A, HAUS8, UQCRB, STIL, CHGA, BARD1, EXOSC7, ATP6V1E1, RCOR1, CTNNBL1, HAUS3, MRPS22, GTF2E1, ATIC, MYBL2, CHCHD1, SMG5, GLRX5, DOLPP1, AMD1, PNKP, MRPL32, GPHRA, SRRT, NOC2L,
U2SURP, NDUFAF3, NMT1, SNRPB2, NELFCD, GTF3C2, ERCC2, RBM17, COASY, TUBA1C, OTOP1, MTG1, H2BC13, TYMS, PPRC1, MTG2, TPR, GEMIN7, PSMD8, UTP3, COG2, SSB, NCOA4, SPATA31A6, INTS8,
MRPL2, EIF3M, MRPS9, PFDN1, POC1A, SKP1, DDX59, COX5A, PNN, MRPL46, TPRKB, FDPS, INTS5, TIMM23, AURKAIP1, LSM10, RAB6A, NBEAL1, NSD1, MRPL27, RPIA, TSEN2, BOLA2, GTF3C4, NSMCE2,
SLC35B1, POLR3E, ELMO2, ZSCAN20, PLEKHG3, BRF1, H2BC4, PAF1, CEP131, TMED7, TTC1, GTF2F2, FAM86B1, COA6, C9orf78, STRN, PSMD12, THOC5, BCLAF1, HEATR3, PDCD6, CFD, MRPL47, COX15, TEDC1,
RBBP6, CDK4, SUGP1, GEMIN4, POLE3, MRPL40, CENPA, GATB, MCMBP, NUP153, PYM1, OR1E2, MRPS16, EXOC1, ATXN7L3, RFC4, MRPS2, INTS2, THAP11, OR7A10, PSMB1, TMEM258, SDAD1, RPS7, DPH5,
ZCCHC9, ALG8, METTL17, OSTC, NSMCE3, WDR24, COPS2, CUL3, SRRM2, TEX10, ESF1, TIMM9, RPL30, MIS12, DDX6, ARFRP1, NOTCH2NLA, HAMP, PPP1CA, EIF3H, HSP90B1, UBE2L3, KRTAP5-7, SIRT1, DNAJC8,
MRPL35, SRP9, EXOSC9, NCKAP1, PAGR1, ESS2, TIPIN, UTP11, MRPS18B, COX6C, WDR33, TTK, SMNDC1, RRP7A, MRPL34, COX4I1, VPS36, TOP1, USP37, PPP1R15B, DCTN3, SDHA, DARS2, ORC4, OR7A17,
NDUFB4, USP7, NDUFAF1, C1D, CWC27, NCAPD2, ALG6, GTPBP10, ATP6V1H, ZFC3H1, PNO1, MRPL55, TRIT1, NMNAT1, NPIPA5, DNAJC21, BCAR1, CHMP7, GTF2E2, NDUFA10, IFITM2, MGAT1, H2BC6, PRKRIP1, SDHD,
OR7D4, PTAR1, CCDC86, RPL13A, COX5B, IBA57, LIPT1, MTFMT, EIF2B4, FZR1, HUS1, COX17, SMC5, EMC2, RGPD6, CSNK1A1, CDK2, NBAS, SMARCE1, MLST8, SURF6, RPS2, CERS2, LAMTOR4, SOD2,
DDX21, GTF2H1, RPL36AL, EEF2KMT, GET3, CHTOP, HNRNPH1, YME1L1, ATP6V0D1, UFSP2, FNTA, BDP1, NPIPA1, EIF3F, TAF1B, MRPS26, ARPC3, THOC3, RANBP2, CTU1, TKT, UMPS, WARS2, XRCC5, ZNF763,
ILK, C1QBP, CUL2, NOPCHAP1, SKIC8, MOG, HMGN2, NAA35, SYT1, ZFP90, PTCD1, FIP1L1, TADA2B, NCAPH, MED7, TEN1, EIF1, TBC1D3B, UQCRC1, OR1J1, MRPL9, DPH6, RPL6, PPIL2, SPDYE1,
NIPBL, PSTK, TEAD1, TRUB2, RAB18, JMJD6, 729574, YAE1, ATP5PO, ZNF574, YY1, ATP5PF, BAP1, PI4KA, ARID3A, CCP110, DHODH, EIF4B, CENPT, REV3L, ATP2B1, UTP6, GOSR2, DPH2, EIF4G2,
H2AC20, NUCB1, ANKRD49, POGZ, ATRIP, USP39, DERL2, PIK3R4, POU5F1B, DHX9, SEC62, POP4, EPN3, UTP25, MRPS7, MANF, ITGB7, PAXIP1, ERCC3, COX19, NUCLEOLIN, PPAN-P2RY11, SIN3A, BUB1, TFIP11,
IFITM3, SNAP23, SMARCA4, MRM2, SNRNP48, RFK, RNF4, DDX46, MRPL20, EMC4, AATF, SEC61B, NUP54, NDUFS8, PHAX, DIMT1, CA5A, DHFR2, TIMM29, TMCO6, EXOC3, MED1, SOCS3, STK11, ANLN,
RRP15, H2AC4, NDUFAF7, NDUFV2, MRPL48, DSCR4, OPA1, NDUFB2, RBAK-RBAKDN, TRA2B, MYADM, DCTN4, TRPV3, ZBTB7A, TSEN34, PRUNE1, SKP2, CYP2A13, SETD1A, NUP107, EXOSC3, NFRKB, TEDC2, CCDC174, GPATCH1,
DDX52, ZNF284, TAF8, DNM1L, HOXD13, INTS15, PCF11, PDPK1, TAF10, PPA2, ZNG1B, PFAS, WWTR1, TAF5L, FGF10, OR2M3, SCAF4, OR8D1, SREBF2, LRRC37A3, OR1J4, AURKA, RPAP3, NDUFAB1, IFT70A,
INTS10, RIC1, BRCA1, AKIRIN2, MTERF4, WSCD2, ZNF442, PSME1, ZNF253, PABPN1L, PNISR, ARRB1, ELP4, LCE1C, TRMT10C, PRKRA, HLA-C, MRPS18C, CPNE7, CMKLR1, DHX29, TMX2, GRB2, RUMY2, GART,
ORC3, KIF2A, NBPF3, NPIPB6, CCNK, CCDC9, OR2T4, MICOS10, VPS45, H2BC14, SPTSSA, DHX36, DEK, PRDM10, ZNF728, TSFM, MZT1, PI4KB, NDUFV1, MED9, CENPC, PAK2, ADAR, LINC03124, TAF12,
TICAM2, POLG2, LENG8, GTF2A1, EXOC5, ACO2, SUPT20H, POLE4, FPGS, ZNF511, FDX2, VPS72, EIF5B, LIG1, RPL29, TUBE1, EXOC2, DHX35, TRIM37, TP53RK, HSF1, CCT7, SDC1, POT1, URB2,
NUP214, TUBGCP6, MRPL3, CCNB1, NDUFA9, DENR, SLC39A10, CFAP97, THUMPD1, CCDC59, SRPRB, ZNHIT1, CHTF18, CS, FKBP3, PRPF39, ANKRD11, UBE2S, ADSS2, NME6, IYD, TMEM242, TBCE, CDC26, FERMT2,
MRPL50, SREK1, ZNF273, PSD4, PET117, RPUSD4, VPS52, TUBB8, RNF20, ZNHIT6, ISCA2, UNC50, NUP88, PPIAL4G, RNF5, KRTAP10-9, ORAI3, GAR1, NOL11, ALG1L1P, NUP155, COQ7, OR2T3, BRCA2, IPO5,
LSM12, TNFAIP2, BTF3L4, NDUFC1, PDCD7, LSP1, NSL1, DPY19L2, CPSF6, CXCL14, PFDN5, TGFB1I1, PPP6R3, NUP98, ATPAF2, OR51E1, TFG, H2AX, DCLRE1B, SSBP3, OST4, SRSF6, ABCG1, CEP85, NAF1,
MRPS18A, MSL1, DDX1, AAMP, ERAL1, SARNP, ZNF236, SRCAP, MOB4, UBA6, TPP2, UFC1, MCM10, FLII, ISG20L2, EDAR, CENPE, ANKRD52, NUDT4, KLC2, DUSP28, NBPF11, H2AC12, TMED8, PRPF18,
SART1, H2AC6, SLC7A8, ACTR3, USP17L5, TTF2, ZFP69B, EIF5AL1, LURAP1L, NOL8, NDUFAF8, EXOC7, ODR4, LIAS, INO80, TUBB3, RNASEH2B, ZNF254, MTHFD1, PDE4DIP, AAAS, CCDC137, AGO2, RAD1, GMNN,
ING3, ANAPC15, POLR1G, BCAS2, H3C13, SLC3A2, SDHAF2, KIF14, MRPL24, ATAD3B, CPOX, TPX2, C19orf53, MRPL44, UQCRQ, DLST, CNOT9, BTF3, GRSF1, RNF40, DRAP1, FASTKD5, AGAP5, KNL1, OR1D2,
TFPT, DDX27, ALX3, ZNG1C, ZBTB4, GOLGA8K, RSRC2, ZNF382, CEP43, ARPC2, PRRC2A, TSLIG1, INTS6, CFL1, RTF1, TMED2, OR4C6, INTS13, KLHL11, CFAP410, AHCYL1, CEPT1, MYO1H, TXNDC17, NFATC2IP,
PDCD5, MRPL30, MED24, RBM42, GLMN, RPL41, MRGBP, GCN1, NUDCD3, CXXC1, OR6F1, TBC1D20, ATP6V0A1, LEMD2, VPS54, GATC, YTHDC1, EDC4, RNF14, NOL7, DDX28, ASB4, TACC3, KPNA2, C19orf67,
TMED10, SMUG1, NUMBL, TRIM33, GTF3C1, INO80B, LENG1, NOLC1, TNNT2, STRIP1, SLC1A5, LIN9, ST20, THOC6, CEP55, MED21, PPIA, TOR2A, BET1, ACOT12, ZNF468, RIF1, AMFR, CADM4, KGD4,
ZNF692, CBX1, ZNF506, CUL1, PEX6, UBXN4, SEC16A, HIRA, OSBPL9, HSD3B7, RBM39, TADA3, NXT1, TBC1D3F, PEX1, EPG5, LAMTOR2, GTF2F1, PPY, PISD, MED29, GTPBP8, DNMT1, SUMO2, MIOS,
UBC, ATOH1, ZFP1, OLFML3, CHMP1A, NPHS1, RPS27, NDUFS3, ZNG1E, COX11, RAB7A, NKAPD1, CEP97, H2BC17, WDR46, FECH, MED19, H2BC15, NELFE, TIMM22, MRPS28, TRAF2, FH, TMEM41A, ASH2L,
CARS2, ARF1, PCNT, SMG7, CDRT15P3, NUP35, OR10Z1, LRRC37B, GPX5, SLX1A, DYNLL1, RPS21, DNAJB12, SUGT1, GTF2H3, MRPL19, TAF13, TRNAU1AP, ZNF85, EMC6, EXOC8, PPP2R2A, ZNF816-ZNF321P, TEPSIN, COG7,
LINC03040, GTF3C3, DSN1, CTC1, CTAGE9, LIN52, DSCC1, FOXRED1, TUFM, ZNF480, ZW10, CAMLG, NDUFA6, FAM32A, CTBP2, MTERF3, CBLN1, ELOF1, KRT18, KRTAP4-2, BTAF1, SLC35G6, SAMD4B, CSNK2A1, COX10,
PCM1, ABHD17A, CCDC159, SPTLC1, ICE1, ZFYVE19, CYP4F11, RRP36, OVOL2, CWC25, ERCC4, CYP4F2, GSDMA, MDH2, UNC45A, DNAJC13, KCNC3, DPPA5, OR8A1, H3-3A, TAF6L, NDUFA3, DNAJC2, SLC9B1, PPM1E,
HMGA1, BCCIP, OR4F4, VPS35, HCRTR1, ELOC, SLC4A7, ACTR1B, YBX1, RPSA, NARS2, KRT10, WAC, RB1CC1, PC, UQCR10, SP1, NDUFB5, FLOT1, KDM1A, ECT2L, HAPSTR1, TOM1L2, TNNT1, PXN,
ZNF676, TTF1, GOLGA8N, MEPE, WBP1L, YEATS2, MRPL58, SET, RSU1, EPC2, GLTPD2, HSD17B12, CYB5R4, RPS10, PRAMEF17, TSLIG3B, GCSH, MST1, MAP2K7, STN1, OR11H1, ARPC4-TTLL3, H2AC14, SHOC2, BRK1,
ACTL7B, CORO7-PAM16, CHLSN, VCL, FOXL2, HOXA13, LIN37, H2AC7, RARRES2, MTRNR2L1, TMSB10, LIG3, NFYA, TMEM184A, OXA1L, DTX2, COG6, USP17L12, MRPL36, OR4E2, WDR36, GDA, FOXD4L6, KIFC2, SLC35E1,
PSAT1, RPN2, KRT2, MT1H, NOS1AP, KDSR, ARMC5, PPP2R3C, SELENOI, ATF4, PKD1, POMP, ZNF407, RNASEK, CDC50A, GYS1, BHMT2, PTTG1, OR4N2, FNBP4, C3orf38, NDUFA5, MICOS13, CCDC144A

Screen: Cell-essential genes in SLR20
To identify gene hits at an FDR < 0.05, ORCS estimated FDRs for the CERES Avana dataset using customized gold-standard positive and negative sets of genes. The custom positive set included genes essential in at least 90% of cell lines in both the CERES Avana dataset (PMID:29083409) and the 10 lines included in Bertomeu et al. (PMID:29038160). The custom negative set included genes essential in zero cell lines from one of the two datasets and in <=10% of the other dataset.
Cells: SLR20 (Bladder Carcinoma)
Setup: Timecourse, 21 Days
Phenotype: cell proliferation
